# GYPA

Organism: Homo sapiens
Source: Harmonizome dataset LINCS L1000 CMAP CRISPR Knockout Consensus Signatures
Set type: gene perturbation
Association: gene-gene associations by differential expression of gene A following perturbation of gene B
Measurement: gene expression by L1000 assay

Increased expression (250):
FIS1, AZGP1, CRYAB, ASS1, TACSTD2, CHAC1, TFPI2, ADH1B, ARHGAP29, SFRP4, FABP4, ADIPOQ, XIC, CYP1B1, SLPI, HSPA1A, THBS2, G0S2, GPX3, CAV2, LPAR6, EVI2A, PPP1R1A, TNFSF10, THBS1,
AKAP12, DCN, PLIN1, AMOTL2, PLAAT3, RGS10, TSPAN8, RARRES2, EGR2, CXCL12, ESR1, EGR3, MAL, EIF5A, ZNHIT1, CDH1, ARMCX1, PALMD, MOAP1, COX7A1, ANXA1, NMRK1, RTN2, ADIRF, RCBTB2,
PYCARD, LGALS3BP, GULP1, CRK, HBP1, MNDA, C3, MSMB, IFI27, LCP1, BEX4, BPHL, FHL1, HSPA6, LSM8, SNHG32, PSAP, CLIC5, GPRC5A, FCGR2B, CD40, ZKSCAN1, C7, CD52, CFB,
CAV1, PRDX2, FRMD4B, LTB, EPCAM, FBLN5, MYH10, CD55, CYBB, LSM5, TLR4, GIMAP6, FOLR1, CLDN7, ABCA8, SIRPA, EPB41L3, LCN2, MXRA5, CD200, INHBA, ADGRL4, IRS2, GIMAP4, PPA1,
ISG15, PDIA3, C14orf132, IFI44L, CITED2, PSMC2, CHRDL1, ATF3, TM4SF1, PRKAR2B, ZFPM2, VNN1, EHD3, AOC3, HSPB8, EMP1, SNAP25, POLR2D, AP1S1, DUSP11, SLAMF7, LUM, CALCRL, CLDND1, RPS27L,
HTRA1, LITAF, IL7R, NXN, STMN2, RASGRP1, SERPINB9, NVL, CPE, IFI6, NPY1R, RETREG1, TSPAN31, TEX10, KLK10, NPIPB3, HECA, RTN1, PEG10, GPX1, PFDN4, HOXC6, BIRC3, CYTIP, SORBS1,
TEK, ASPN, ERAP2, PTGIS, RAB11FIP1, ARMCX2, GADD45A, CX3CR1, CALD1, EXT1, ZNF721, ATP6V1G1, ASNS, RSL1D1, PELI1, MRPL33, ICAM2, FILIP1L, SCGB2A1, ELOVL2, PDAP1, IL6, PSAT1, ANXA3, IFITM3,
BAX, SYNE3, SNRK, NUAK1, ARPC1A, SLC6A14, COG7, POLR2J, ADGRG2, PDZK1IP1, AHR, GMFG, RNF7, CNIH4, TBC1D9, KRT19, APOBEC3B, TAC1, ATP8B1, RFC5, ADO, CTSD, ECM2, IL1RN, EDN1,
MCAM, DNAJB4, FGL2, ERP44, SCUBE2, NUDT9, LGALS13, SEMA3G, PRELP, FABP5, OGN, MAGEH1, ZNF91, CYBA, NR4A2, SLC2A10, SFRP1, ZNF277, MFAP5, DEGS1, CD48, DNAJB9, SERINC1, HTATIP2, FAM171A1,
H2AC6, FNBP1, PKIA, LY96, RNF167, MOB4, PIEZO2, FXYD5, LHFPL6, ITGAM, LEP, LAMP3, ARL6IP5, UBE2H, OLFML2A, EMCN, TRAM1, MMP7, STK10, CRABP2, FYB1, ARPC1B, KCTD12, RALA, CD3D

Decreased expression (248):
FGFR3, HS2ST1, RPS4Y1, MAP7, RXYLT1, MAGEA3, SSBP2, COPS7A, EIF1AY, KDM5D, RRAGA, SATB2, MBOAT7, SELENOP, PLPP3, CA12, MARCKSL1, KRAS, DIO2, CHKB, TXLNA, SPATA20, IMPA2, RUBCNL, MFHAS1,
ENO2, PKM, OLFM4, SPRED2, TNS3, PDGFD, FBXO11, FCGBP, MAT2A, KANK2, AQP3, RHOB, CLCA1, CLCN3, SERPINE2, SLC39A14, EPHB2, CDC20, SDC2, CHPT1, DIRAS3, SLC6A8, COL6A2, TRIM28, EDN3,
TGFBI, SERPINI1, MTCL1, KRT6A, MYL1, DLK1, PRAME, PMP22, TSPAN5, DEFA5, TSEN34, REG3A, RSAD1, APLP2, HERPUD1, DMPK, GALNT10, TPSAB1, NCOA1, XPO7, TRAF5, SLC75A1, AKR7A2, UBE2S, UBE2M,
PGAP3, PCCA, TUBB4B, CHST7, PTPRD, DHRS11, PRKD3, SUB1, PFKP, HP, ERBB2, UAP1, FASN, TYRP1, PLTP, SPRY4, SNRNP70, SIRT3, HLA-DMA, SPINK4, EGLN3, RERE, RNF43, CFTR, AKAP7,
YTHDF1, CDC42EP4, MLEC, MTMR11, TSPAN4, PITX3, PRKCA, CERS6, CST3, DEFA6, STC1, SIDT1, SERPINB4, DDX3Y, SCRG1, RUVBL2, SSX2IP, IRF2, FBN2, JADE2, SLC47A1, DNM1, VCAM1, DPAGT1, SPRY1,
SMYD2, RNF19B, GFAP, FOXG1, SELENBP1, MAGEA12, CD163, CACNB2, TNKS, ZNF580, MED22, UAP1L1, SFN, GOLPH3L, ARHGEF12, SIK1, SMARCA4, TPI1, AQP4, ACSL5, GAS2L1, PLCB3, FLOT1, TIMM17B, SF3A2,
CHRM3, CDC25B, AGAP1, ALDH3B2, LUC7L3, SLC25A1, UCP2, GTPBP1, SAXO6, CCL15, RAPSN, SLC22A4, PCDH9, CA9, AHI1, HEPH, TBC1D16, LRBA, CHN1, S100A2, KRT20, TOX, RAB15, PAQR3, GRWD1,
GLUL, FCGRT, PER2, PDLIM4, FUCA1, SERPINB3, ECI2, ANXA13, LMNB2, GPM6A, MKNK1, KCNN4, LAMC1, GGA1, PLBD1, PNMA2, DRC9, GRAMD4, IFT122, ADAM28, FANCL, ARB2A, KYNU, BCL3, NES,
TNFRSF1A, MSX1, MAPKAPK5, NR2F1, EMP3, MAZ, CNOT3, SOX13, C1QB, SREBF1, TLK1, LASP1, ASPSCR1, TPM2, MTG1, MYB, LRRC59, CCNF, TBC1D1, HMGB3, CAAP1, RPS5, SPRY2, TBCD, KBTBD11,
FAM193A, CCDC88A, LYPD3, EMX2, NCOR2, UGDH, IL7, AHCYL1, HGSNAT, LMO3, HMG20B, COL4A6, CPD, ATP2C2, AMDHD2, CYFIP1, PRPS2, TNFAIP6, HIC2, ANKRD27, GOLIM4, ITGB4, PEX5

Link: https://ncbi.nlm.nih.gov/gene/2993
